# PRKACA

Organism: Homo sapiens
Source: Harmonizome dataset CM4AI KOLF21J CRISPRi Gene Perturbation Atlas
Set type: gene perturbation
Association: gene-gene perturbation associations by differential expression of gene A following perturbation of gene B
Measurement: gene expression by RNA-seq

protein kinase, cAMP-dependent, catalytic, alpha. This gene encodes one of the catalytic subunits of protein kinase A, which exists as a tetrameric holoenzyme with two regulatory subunits and two catalytic subunits, in its inactive form. cAMP causes the dissociation of the inactive holoenzyme into a dimer of regulatory subunits bound to four cAMP and two free monomeric catalytic subunits. Four different regulatory subunits and three catalytic subunits have been identified in humans. cAMP-dependent phosphorylation of proteins by protein kinase A is important to many cellular processes, including differentiation, proliferation, and apoptosis. Constitutive activation of this gene caused either by somatic mutations, or genomic duplications of regions that include this gene, have been associated with hyperplasias and adenomas of the adrenal cortex and are linked to corticotropin-independent Cushing's syndrome. Alternative splicing results in multiple transcript variants encoding different isoforms. Tissue-specific isoforms that differ at the N-terminus have been described, and these isoforms may differ in the post-translational modifications that occur at the N-terminus of some isoforms. [provided by RefSeq, Jan 2015] (NCBI Entrez Gene Database, 5566)

Increased expression (253):
AKR7L, ADTRP, SLC25A45, VSTM2B, ARHGAP36, CD300A, MUSK, RPE65, PNCK, ARHGEF15, ANKRD34A, ADGB, TBX15, NOD2, FBXL8, ACTG2, PTX3, SPINK6, PGAM2, DCAF4L1, GFRA4, PON1, PCDHB7, GLYAT, NCF4,
ASMT, UBE2U, BMP5, VCX, CPLX1, ZAP70, HMX2, MYL5, MYL4, ITIH2, NMUR2, PRDM1, CYP4A22, SLC37A2, B3GNT9, CXCL1, BAAT, PTGER1, PTGER4, GNAT2, GMFG, C8orf74, SPDYE11, LONRF2, SLC44A4,
TREML2, SLC10A6, CPNE8-AS1, ADGRG3, CXCL13, DNAAF1, TSPAN1, LOC124905976, ARMCX5-GPRASP2, TBX10, ZNF705D, HTR3E, MLANA, NDP, PNLIPRP1, ALDOB, IRF2-DT, LOC124902436, H2BC12L, C20orf204, H2AC1, ITPRID1, SPATA46, RTL5, CABCOCO1,
JAML, SELE, DLK1, IL16, CCDC13, RHOXF2, FOXD1, TM6SF2, HDC, CD300E, FAM153A, SLC22A11, P2RY8, LTC4S, XPNPEP2, ERVFRD-1, AMHR2, CCDC102B, LGSN, STARD6, ATP2B3, REC114, GZMM, C1orf162, OR2A12,
CXCL14, MSX1, C10orf67, CSRP3, NPY, NPAS4, MRLN, INSL6, BCL6B, EDN3, CRYBB2, TMEM61, HPX, TMEM204, EBF4, EBF2, PLA2G4E, HHIPL2, LST1, TECRL, GRIN1, IFI16, PRR15L, PRSS55, SCGB1A1,
GLT1D1, PCDHGA4, ISL1, POU4F1, PCDHAC2, OTP, ABI3, TM4SF19, CXorf58, DRC7, GOLGA8K, SLC25A31, ALDH3A1, LYPD5, SEC14L1, SCARF1, PATE4, EGR3, HLA-DOB, RIPPLY2, TF, TPPP3, ART1, KCNK18, CLCNKA,
THEM6, SPINT4, RNF148, CCNB3, TMPRSS13, TEX38, GREM2, SLC35E3, PGM5, OPN1SW, TNMD, GRAP2, SHISA3, MFNG, TMEM184A, GRM6, PODN, TRPM8, PTCRA, ANKRD2, TRAM1L1, RNASE6, ACRBP, CCDC166, MYCL,
INPP5E, SVOPL, NECAB1, KCTD8, SESN2, FUT9, HS6ST3, PDGFRA, SPATA12, NRIP2, FSCN3, HGF, CCDC17, FTO, EEF1AKMT1, NCALD, ESRP2, RIGI, STXBP5L, TMX1, LRRC56, C14orf119, TRMT10A, PCNX1, GRID2,
SPSB2, MMD2, AIFM3, SLC9C1, TCF24, SCUBE1, SNRPD3, PCP4L1, MB21D2, RBM34, CLDN15, SLC34A2, PTK6, APOBEC2, C2orf76, SPTB, ICOSLG, PSMD3, KRCC1, SHF, FCHO1, TMOD1, NRIP1, CHRDL1, PHF13,
SOAT1, CD200, FAM234B, CLP1, RLIG1, MET, COL1A2, ANKRD12, SIAH1, ZNF22, WDR44, RAPH1, ACTL6A, CLPSL2, MLLT11, RADX, SDR42E2, RPL6, RANBP2, KBTBD7, SUGP1, NDST3, MGAT4C, ZNF738, THAP3,
ARFRP1, PIK3R3, ZBED4

Decreased expression (132):
- TNFAIP3 (TNF alpha induced protein 3)
- KCNAB3 (potassium voltage-gated channel subfamily A regulatory beta subunit 3)
- CAMK1G (calcium/calmodulin dependent protein kinase IG)
- MUC6 (mucin 6, oligomeric mucus/gel-forming (gene/pseudogene))
- PSTPIP1 (proline-serine-threonine phosphatase interacting protein 1)
- POLG (DNA polymerase gamma, catalytic subunit)
- SHBG (sex hormone binding globulin)
- CNTFR (ciliary neurotrophic factor receptor)
- PTPN7 (protein tyrosine phosphatase non-receptor type 7)
- SYTL3 (synaptotagmin like 3)
- ARMCX6 (armadillo repeat containing X-linked 6)
- CCK (cholecystokinin)
- PROZ (protein Z, vitamin K dependent plasma glycoprotein)
- P2RX7 (purinergic receptor P2X 7)
- MAP1LC3C (microtubule associated protein 1 light chain 3 gamma)
- MPP4 (MAGUK p55 scaffold protein 4)
- EFNA1 (ephrin A1)
- AADACL3 (arylacetamide deacetylase like 3)
- MS4A15 (membrane spanning 4-domains A15)
- FTCD (formimidoyltransferase cyclodeaminase)
- ATG9B (autophagy related 9B)
- OR6A2 (olfactory receptor family 6 subfamily A member 2)
- ZNF284 (zinc finger protein 284)
- KYNU (kynureninase)
- FOXJ1 (forkhead box J1)
- GJA4 (gap junction protein alpha 4)
- TCP11L2 (t-complex 11 like 2)
- PCDHA2 (protocadherin alpha 2)
- CHRNB2 (cholinergic receptor nicotinic beta 2 subunit)
- FOXP2 (forkhead box P2)
- UPK1B (uroplakin 1B)
- RASGRP4 (RAS guanyl releasing protein 4)
- PCDH12 (protocadherin 12)
- ZFP92 (ZFP92 zinc finger protein)
- INKA1 (inka box actin regulator 1)
- AMN (amnion associated transmembrane protein)
- MINAR1 (membrane integral NOTCH2 associated receptor 1)
- CFAP91 (cilia and flagella associated protein 91)
- PRH2 (proline rich protein HaeIII subfamily 2)
- INSM1 (INSM transcriptional repressor 1)
- TMEM269 (transmembrane protein 269)
- GBX1 (gastrulation brain homeobox 1)
- H3C4 (H3 clustered histone 4)
- STRC (stereocilin)
- SPMIP3 (sperm microtubule inner protein 3)
- CCDC183 (coiled-coil domain containing 183)
- MAP3K15 (mitogen-activated protein kinase kinase kinase 15)
- STYXL2 (serine/threonine/tyrosine interacting like 2)
- ETNPPL (ethanolamine-phosphate phospho-lyase)
- C2orf72 (chromosome 2 open reading frame 72)
- CCDC152 (coiled-coil domain containing 152)
- SPTBN5 (spectrin beta, non-erythrocytic 5)
- NMNAT1 (nicotinamide nucleotide adenylyltransferase 1)
- TMEM250 (transmembrane protein 250)
- ZNF226 (zinc finger protein 226)
- CILP2 (cartilage intermediate layer protein 2)
- CDHR1 (cadherin related family member 1)
- MMP26 (matrix metallopeptidase 26)
- NDUFB10 (NADH:ubiquinone oxidoreductase subunit B10)
- EDNRB (endothelin receptor type B)
- SETD7 (SET domain containing 7, histone lysine methyltransferase)
- GET1 (guided entry of tail-anchored proteins factor 1)
- LIMS2 (LIM zinc finger domain containing 2)
- FKBP5 (FKBP prolyl isomerase 5)
- SFXN4 (sideroflexin 4)
- KMT5C (lysine methyltransferase 5C)
- GK (glycerol kinase)
- BTF3L4 (basic transcription factor 3 like 4)
- CPOX (coproporphyrinogen oxidase)
- PRRC2A (proline rich coiled-coil 2A)
- EEF1A1 (eukaryotic translation elongation factor 1 alpha 1)
- GARS1 (glycyl-tRNA synthetase 1)
- CYB5B (cytochrome b5 type B)
- IL6ST-DT (IL6ST divergent transcript)
- SLX4IP (SLX4 interacting protein)
- KCNE5 (potassium voltage-gated channel subfamily E regulatory subunit 5)
- SCN1B (sodium voltage-gated channel beta subunit 1)
- INPP5J (inositol polyphosphate-5-phosphatase J)
- TPP1 (tripeptidyl peptidase 1)
- EGF (epidermal growth factor)
- RAB1A (RAB1A, member RAS oncogene family)
- CCNK (cyclin K)
- PPT2 (palmitoyl-protein thioesterase 2)
- TBC1D8B (TBC1 domain family member 8B)
- MCL1 (MCL1 apoptosis regulator, BCL2 family member)
- C11orf98 (chromosome 11 open reading frame 98)
- C1QTNF6 (C1q and TNF related 6)
- IQUB (IQ motif and ubiquitin domain containing)
- HAS2 (hyaluronan synthase 2)
- IL17RC (interleukin 17 receptor C)
- ZNF155 (zinc finger protein 155)
- FBXL17 (F-box and leucine rich repeat protein 17)
- MAZ (MYC associated zinc finger protein)
- PSMB3 (proteasome 20S subunit beta 3)
- SMIM10 (small integral membrane protein 10)
- NUDT8 (nudix hydrolase 8)
- HIP1R (huntingtin interacting protein 1 related)
- IRF9 (interferon regulatory factor 9)
- ZFAND4 (zinc finger AN1-type containing 4)
- SSH1 (slingshot protein phosphatase 1)
- BCKDHA (branched chain keto acid dehydrogenase E1 subunit alpha)
- NTPCR (nucleoside-triphosphatase, cancer-related)
- FOXN2 (forkhead box N2)
- POLI (DNA polymerase iota)
- POLR3GL (RNA polymerase III subunit GL)
- PACS2 (phosphofurin acidic cluster sorting protein 2)
- TRIM33 (tripartite motif containing 33)
- PSD (pleckstrin and Sec7 domain containing)
- DNAJC21 (DnaJ heat shock protein family (Hsp40) member C21)
- SLC24A2 (solute carrier family 24 member 2)
- EPHA8 (EPH receptor A8)
- ZFTRAF1 (zinc finger TRAF-type and ring finger containing 1)
- PLEKHA2 (pleckstrin homology domain containing A2)
- SHLD3 (shieldin complex subunit 3)
- COX6B2 (cytochrome c oxidase subunit 6B2)
- IPO5 (importin 5)
- ZNF852 (zinc finger protein 852)
- CASP3 (caspase 3)
- ARHGEF5 (Rho guanine nucleotide exchange factor 5)
- CYB5D1 (cytochrome b5 domain containing 1)
- AASDHPPT (aminoadipate-semialdehyde dehydrogenase-phosphopantetheinyl transferase)
- SMIM13 (small integral membrane protein 13)
- USP18 (ubiquitin specific peptidase 18)
- RWDD2B (RWD domain containing 2B)
- CTDNEP1 (CTD nuclear envelope phosphatase 1)
- SUDS3 (SIN3A corepressor complex component SDS3)
- ADAMTS6 (ADAM metallopeptidase with thrombospondin type 1 motif 6)
- MAN1A2 (mannosidase alpha class 1A member 2)
- ZNF783 (zinc finger protein 783)
- PBXIP1 (PBX homeobox interacting protein 1)
- NDUFS7 (NADH:ubiquinone oxidoreductase core subunit S7)
- SLC9D1 (solute carrier family 9 member D1)
